Organism: Homo sapiens
Source: Harmonizome dataset Tahoe Therapeutics Tahoe 100M Perturbation Atlas
Set type: drug perturbation
Association: gene-drug perturbation associations by differential expression of gene following drug perturbation
Measurement: gene expression by RNA-seq

Increased expression (100):
HSP90AA1 TXNRD1 HSP90AB1 PM20D1 TOP2A NPM1 PABPC1 POTEF TPM3 FGB FTH1 PCBP2 RTN4 PDE4D TFPI2 NQO1 MKLN1 HNRNPA2B1 TM4SF1 PSMD14 WDR43 HSPD1 RPS4Y1 TFG BIRC3
ZFAND3 YWHAZ PDIA6 CXCL8 NUP58 ACTR3 FAM168A YBX3 NAMPT YBX1 CCNL1 ITGB1 PRKDC DENND4A SPAG9 B2M YWHAE ENO1 LDHB CAMTA1 SYNCRIP ECT2 CCT5 HNRNPA1 PKM
PFN1 EEF1A1 NUCKS1 ADAM9 CSDE1 NAP1L1 RRM2 WWOX USP3 RPS12 BCLAF1 DHX15 DNAJC5 PTK2 MATR3 HNRNPA3 LANCL1 XPO1 KTN1 TRA2A FXR1 AP2B1 ZNF207 TNPO1 MTHFD2
PPP3CA UBR5 BTAF1 IPO7 YWHAQ MIS18BP1 EDIL3 ANLN NOL10 PTGES3 EIF4G2 ZNF292 OSBPL9 QKI YWHAB RPLP0 NFKBIA MYL6 AHR CALM2 PA2G4 RAD21 VAPA SEMA3C MORF4L1

Decreased expression (100):
- MT2A (metallothionein 2A)
- TMSB10 (thymosin beta 10)
- PITPNC1 (phosphatidylinositol transfer protein cytoplasmic 1)
- THSD4 (thrombospondin type 1 domain containing 4)
- DOCK4 (dedicator of cytokinesis 4)
- IGFBP3 (insulin like growth factor binding protein 3)
- PYGL (glycogen phosphorylase L)
- CMIP (c-Maf inducing protein)
- CAVIN1 (caveolae associated protein 1)
- SAMD4A (sterile alpha motif domain containing 4A)
- SVIL (supervillin)
- FLNB (filamin B)
- BICC1 (BicC family RNA binding protein 1)
- GRAMD1B (GRAM domain containing 1B)
- IER3 (immediate early response 3)
- EGFR (epidermal growth factor receptor)
- TRIO (trio Rho guanine nucleotide exchange factor)
- FMNL2 (formin like 2)
- STC1 (stanniocalcin 1)
- DOCK5 (dedicator of cytokinesis 5)
- ZFHX3 (zinc finger homeobox 3)
- NEBL (nebulette)
- MTHFD1L (methylenetetrahydrofolate dehydrogenase (NADP+ dependent) 1 like)
- ACTG1 (actin gamma 1)
- HDAC9 (histone deacetylase 9)
- ERO1A (endoplasmic reticulum oxidoreductase 1 alpha)
- LOC102724023 (glutamine amidotransferase class 1 domain containing 3B)
- ZMYND8 (zinc finger MYND-type containing 8)
- HSPA5 (heat shock protein family A (Hsp70) member 5)
- ARHGEF28 (Rho guanine nucleotide exchange factor 28)
- KCNMA1 (potassium calcium-activated channel subfamily M alpha 1)
- SHANK2 (SH3 and multiple ankyrin repeat domains 2)
- HLA-B (major histocompatibility complex, class I, B)
- AGAP1 (ArfGAP with GTPase domain, ankyrin repeat and PH domain 1)
- HLA-E (major histocompatibility complex, class I, E)
- NUMB (NUMB endocytic adaptor protein)
- ARHGAP26 (Rho GTPase activating protein 26)
- RPL35A (ribosomal protein L35a)
- EHBP1 (EH domain binding protein 1)
- PTPRM (protein tyrosine phosphatase receptor type M)
- DYNC1H1 (dynein cytoplasmic 1 heavy chain 1)
- RPS6 (ribosomal protein S6)
- NFAT5 (nuclear factor of activated T cells 5)
- ASAP2 (ArfGAP with SH3 domain, ankyrin repeat and PH domain 2)
- EXT1 (exostosin glycosyltransferase 1)
- CFLAR (CASP8 and FADD like apoptosis regulator)
- AKAP12 (A-kinase anchoring protein 12)
- JUN (Jun proto-oncogene, AP-1 transcription factor subunit)
- BASP1 (brain abundant membrane attached signal protein 1)
- CSGALNACT1 (chondroitin sulfate N-acetylgalactosaminyltransferase 1)
- OSMR (oncostatin M receptor)
- CFDP1 (chromatin remodeling protein CFDP1)
- CUX1 (cut like homeobox 1)
- CHD9 (chromodomain helicase DNA binding protein 9)
- ASAP1 (ArfGAP with SH3 domain, ankyrin repeat and PH domain 1)
- NDRG1 (N-myc downstream regulated 1)
- IGF2 (insulin like growth factor 2)
- SIPA1L1 (signal induced proliferation associated 1 like 1)
- UBASH3B (ubiquitin associated and SH3 domain containing B)
- CYTH1 (cytohesin 1)
- PTPRF (protein tyrosine phosphatase receptor type F)
- NPAS2 (neuronal PAS domain protein 2)
- SIPA1L3 (signal induced proliferation associated 1 like 3)
- RPL36 (ribosomal protein L36)
- ERBIN (erbb2 interacting protein)
- PATJ (PATJ crumbs cell polarity complex component)
- FOXP1 (forkhead box P1)
- NIPBL (NIPBL cohesin loading factor)
- MAML3 (mastermind like transcriptional coactivator 3)
- BAZ2B (bromodomain adjacent to zinc finger domain 2B)
- LASP1 (LIM and SH3 protein 1)
- CDK13 (cyclin dependent kinase 13)
- EYA2 (EYA transcriptional coactivator and phosphatase 2)
- VIM (vimentin)
- EPAS1 (endothelial PAS domain protein 1)
- RABGEF1 (RAB guanine nucleotide exchange factor 1)
- EIF4G3 (eukaryotic translation initiation factor 4 gamma 3)
- NF1 (neurofibromin 1)
- DOCK1 (dedicator of cytokinesis 1)
- BCAR3 (BCAR3 adaptor protein, NSP family member)
- PARD3 (par-3 family cell polarity regulator)
- BTBD9 (BTB domain containing 9)
- AHNAK (AHNAK nucleoprotein)
- ZBTB38 (zinc finger and BTB domain containing 38)
- SPRED2 (sprouty related EVH1 domain containing 2)
- GBE1 (1,4-alpha-glucan branching enzyme 1)
- NR4A1 (nuclear receptor subfamily 4 group A member 1)
- ITSN2 (intersectin 2)
- TRPC4AP (transient receptor potential cation channel subfamily C member 4 associated protein)
- HLA-A (major histocompatibility complex, class I, A)
- KAT6B (lysine acetyltransferase 6B)
- TNRC6B (trinucleotide repeat containing adaptor 6B)
- EP300 (EP300 lysine acetyltransferase)
- DENND5B (DENN domain containing 5B)
- STC2 (stanniocalcin 2)
- CLIP1 (CAP-Gly domain containing linker protein 1)
- HMGA2 (high mobility group AT-hook 2)
- PRKCE (protein kinase C epsilon)
- LOXL2 (lysyl oxidase like 2)
- AGO2 (argonaute RISC catalytic component 2)

Gene set: Hesperidin_NCI-H2030
Hesperidin perturbation in NCI-H2030 cell line (Tahoe Therapeutics)
